Organism: Rattus norvegicus
Source: Enrichr library Drug Perturbations from GEO 2014
Set type: genes differentially expressed after treatment with a drug or compound
Resource: http://www.ncbi.nlm.nih.gov/geo/

Up-regulated or higher (235):
Srsf11, Prkaca, Ier5, AW527509, Fyttd1, Tvp23b, Slc6a20a, Fam171a1, Alcam, Nr4a3, Bcl11b, Gjb6, Ckap5, Nrcam, Macf1, BF409024, AI177364, Rab1a, Cbln2, AA996804, Daam1, Arhgef3, mt-Co1, Psme4, AI406802,
Pja1, Larp4b, BM385774, BF554576, Gjb2, AI112513, AA998677, Zranb2, AA946032, Spag9, Kmt2e, AW529774, Foxn3, BF393192, Tubb4a, BF396423, Lamp5, Ptprg, Calr, Slc6a17, Prkag2, BF288092, BE106145, Celf4, Tbccd1,
AI102821, Epb41l3, BI292028, Nploc4, AW434329, AA998150, Cttnbp2, BE117871, Gad1, Rab7a, Pebp1, BG372143, Mtcl1, AI101245, Smarca5, Nnat, Col5a2, AI071973, Asap1, BM385344, AI071102, BG673216, AI575082, Celf1, Ttc9c,
BE118546, AW525765, Col24a1, Zhx2, Txnip, Naa50, BM384889, Ptprz1, Galnt1, AI411270, BF390648, Ccnt2, Cyp26b1, BF410646, Fbxl5, AA963157, Kras, BI292252, Selenop, Dnm1, AI175507, Wdr45b, Pcp4, BG381555, Mbp,
BE113111, AI137988, Ahi1, AI177753, Enpp4, BI303933, AI031032, Mat2a, BG673169, Bcl6, AA875124, Hnrnpdl, AI045459, Psenen, Gnptab, BF544005, AW524563, Papss1, AI407050, LHFP, AI029796, BI294841, AI714115, AA956823, Prr13,
Rheb, Dhx36, BF408431, Ptgds, AI454322, BG380454, BE105417, Srxn1, Csgalnact1, Kdm4c, Myl12a, Dusp6, AI178197, Irgq, AI145359, Myof, AA800693, Nptx1, Slc24a2, Dpy19l1, 9330159F19Rikl, Man2a2, Kcnab1, Ptges3, BM387574,
Epb41l1, BE111600, Sypl1, BE118440, AA942745, Hectd4, Nck2, BE113427, Cntnap1, Cpt1a, BE106526, Actr10, BI273981, BI292896, Cdkn1a, Cdhr1, BF282481, Egr2, Nefm, Shisa5, Vgf, Pip4p1, AI233709, Meg3, AI406350,
Klf10, 1383486_AT, Tapt1, AA849985, Ahnak, Upf2, AW918352, BI289884, Acot7, Slain2, Egr1, Cldn11, Mobp, Ndn, AI146108, Rarb, 1371776_AT, Cebpg, Slc2a1, Klhl26, BI288579, Hsd17b7, Ube2ql1, Slc38a2, Prrt1,
Cisd2, Prelid3b, BE108193, Slc7a1, Apbb2, Cplx1, Notch2, Tmem178a, BI283685, BE107334, Tstd3, R3hdm1, Klhl2, Srsf9, BF522317, Plekhb1, Hivep1, Arhgap39, Atp6v1a, AA964492, BF394082, Sfr1, Spon1, AW528486, BF391763,
Msi2, Fkbp1a, Olfm3, Pik3ca, Dok5, AW532214, Pnisr, Acss2, Hmgcr, Sgk1

Down-regulated or lower (182):
Uchl1, Slc1a3, Fth1, Calm1, Vdac1, Glul, Lpin2, BF549454, AA800750, Hba-a2, AW526373, AA799542, C8h11orf87, Sod1, Ubc, Cltc, Gabrg2, Sri, Cct6a, Ptn, Hnrnpa1, Oxr1, Insig1, Fam168b, Kansl1,
Aqp4, Cops9, Serinc1, Mllt11, AI639205, Cdh2, BE118251, BF290953, Nptn, Rps28, Pgam5, Rpl6, Pcdh8, Rpl37, AI236027, Arpp21, AI170377, Csnk1d, Actr3b, Tob1, C1ql3, Gdi2, Snap91, Aar2, Slc9a6,
AW524795, AI101499, BE116572, Gabra2, AI170687, Klhl23, Nicn1, Cpe, AI548994, Ythdf2, mt-Cytb, Rpl7, Wasf1, AW531916, Gpm6a, AI044984, Atp5f1e, BI293610, Sv2b, mt-Nd1, AI236783, AI007848, BI294852, Ndufb4, Dpysl2,
Slc34a1, Retreg1, Sptbn1, AW531415, LOC363306, 1385892_AT, Rasl11b, Mat2b, Rps25, Rraga, mt-Nd2, BG372455, BE097926, Nudcd3, Rcn1, Rps29, AI102190, Slitrk1, Wfs1, Slc35a5, Ank2, BE116115, Ubb, AI029559, AI227919,
AI406475, Tspan7, AI233361, Gabbr2, Usp14, Id4, BI275559, Rpl27a, Gosr1, BM383741, Cdh22, Rps7, AI228955, Pja2, BG374299, AW533010, Mrfap1, AI511069, Snap25, BE114427, Fau, Bhlhe40, Ppp3ca, Sae1, AI410861,
Smim10l1, Mmd, Ywhae, BF401593, Prkcb, BF565038, Magee1, Ctnnb1, BI288533, Rapgef2, Hbb-b1, Mef2c, Rpl38, Kifap3, Dipk2a, AI103622, Rbbp4, BE104323, Fam117b, Cox7b, Dcaf6, Fam171b, C10h5orf15, Mfn2, BE120836,
Adnp, Cyfip2, mt-Co2, Cirbp, Map1b, Dnajc6, Dync1li2, AI598315, AI137762, BF289100, mt-Nd3, Rps23, Gnb1, Rsu1, 1392598_AT, AI008646, AI229409, Olfm1, Ak5, Smarca2, Cox7a2, Id2, AI059853, Fam131b, Pkia,
Rtn1, Opcml, AA818732, Tpi1, Slc22a17, AA800719, Phyhip

Gene list: olanzapine rattus norvegicus gds2608 chdir
Study: GDS2608
